Organism: Homo sapiens
Source: Enrichr library LINCS L1000 Chem Pert
Set type: genes differentially expressed after treatment with a drug or compound
Resource: https://clue.io/

Up-regulated or higher (50):
FAM234B, PTPN21, EMC7, ACAA2, CAPZA2, APOA1, LCK, PRC1, CPA1, GNAI3, NPPB, TAF1A, CORO1A, RAD50, PDHX, COX5B, TBXA2R, IL21R, ARIH1, GUCY1A1, ADCYAP1, ATG9A, CTBP2, LRFN4, TAF4,
IL16, CPA2, ARID1A, HRC, GAA, CCHCR1, AP1M2, CASP1, GULP1, C2CD2, DMWD, GPR153, CYP2R1, HNRNPH2, UBE2C, KLF3-AS1, ANXA11, EPHX2, UBQLN2, PHKB, CROCC, DRAM1, CAV2, ASPN, ARF4

Down-regulated or lower (82):
- CA4 (carbonic anhydrase 4)
- CNOT4 (CCR4-NOT transcription complex subunit 4)
- NPHP4 (nephrocystin 4)
- SYPL1 (synaptophysin like 1)
- ELAVL4 (ELAV like RNA binding protein 4)
- DDX3X (DEAD-box helicase 3 X-linked)
- CD81 (CD81 molecule)
- DHX9 (DExH-box helicase 9)
- TRIM2 (tripartite motif containing 2)
- GPD2 (glycerol-3-phosphate dehydrogenase 2)
- ALDH9A1 (aldehyde dehydrogenase 9 family member A1)
- ANAPC5 (anaphase promoting complex subunit 5)
- DUSP3 (dual specificity phosphatase 3)
- PPP1CA (protein phosphatase 1 catalytic subunit alpha)
- PRG4 (proteoglycan 4)
- CCL18 (C-C motif chemokine ligand 18)
- CTRL (chymotrypsin like)
- TM9SF3 (transmembrane 9 superfamily member 3)
- BCL6 (BCL6 transcription repressor)
- CASKIN2 (CASK interacting protein 2)
- LSR (lipolysis stimulated lipoprotein receptor)
- MYL9 (myosin light chain 9)
- ATP6V1D (ATPase H+ transporting V1 subunit D)
- CCDC40 (coiled-coil domain 40 molecular ruler complex subunit)
- RECK (reversion inducing cysteine rich protein with kazal motifs)
- ATF4 (activating transcription factor 4)
- CRB1 (crumbs cell polarity complex component 1)
- TMEM267 (transmembrane protein 267)
- CLN3 (CLN3 lysosomal/endosomal transmembrane protein, battenin)
- CDK4 (cyclin dependent kinase 4)
- NUS1P3 (NUS1 pseudogene 3)
- BLK (BLK proto-oncogene, Src family tyrosine kinase)
- CCDC33 (coiled-coil domain containing 33)
- BABAM2 (BRISC and BRCA1 A complex member 2)
- KCND3 (potassium voltage-gated channel subfamily D member 3)
- COCH (cochlin)
- ACTB (actin beta)
- HSPH1 (heat shock protein family H (Hsp110) member 1)
- NRAS (NRAS proto-oncogene, GTPase)
- CAPN3 (calpain 3)
- IKBKE (inhibitor of nuclear factor kappa B kinase subunit epsilon)
- IFI44L (interferon induced protein 44 like)
- FMO2 (flavin containing dimethylaniline monoxygenase 2)
- KLHL27 (kelch like family member 27)
- CBFA2T2 (CBFA2/RUNX1 partner transcriptional co-repressor 2)
- CCPG1 (cell cycle progression 1)
- HDAC6 (histone deacetylase 6)
- MELK (maternal embryonic leucine zipper kinase)
- AP2B1 (adaptor related protein complex 2 subunit beta 1)
- CNOT3 (CCR4-NOT transcription complex subunit 3)
- CLEC1B (C-type lectin domain family 1 member B)
- DCP1A (decapping mRNA 1A)
- TP53BP1 (tumor protein p53 binding protein 1)
- NR0B2 (nuclear receptor subfamily 0 group B member 2)
- MAGI1 (membrane associated guanylate kinase, WW and PDZ domain containing 1)
- LBR (lamin B receptor)
- CASP10 (caspase 10)
- GAP43 (growth associated protein 43)
- FZD1 (frizzled class receptor 1)
- AASS (aminoadipate-semialdehyde synthase)
- EIF4EBP1 (eukaryotic translation initiation factor 4E binding protein 1)
- PSMA7 (proteasome 20S subunit alpha 7)
- NR0B1 (nuclear receptor subfamily 0 group B member 1)
- RUVBL1 (RuvB like AAA ATPase 1)
- ALDOA (aldolase, fructose-bisphosphate A)
- CAB39 (calcium binding protein 39)
- ANKRD12 (ankyrin repeat domain 12)
- ALDOAP2 (ALDOA pseudogene 2)
- COX7A2 (cytochrome c oxidase subunit 7A2)
- C14orf93 (chromosome 14 open reading frame 93)
- MAPKAPK2 (MAPK activated protein kinase 2)
- AKR1C1 (aldo-keto reductase family 1 member C1)
- FOLH1 (folate hydrolase 1)
- ANKRD49 (ankyrin repeat domain 49)
- BCAT1 (branched chain amino acid transaminase 1)
- HFE (homeostatic iron regulator)
- CNOT8 (CCR4-NOT transcription complex subunit 8)
- PLA2G2E (phospholipase A2 group IIE)
- AMD1 (adenosylmethionine decarboxylase 1)
- CAPRIN1 (cell cycle associated protein 1)
- CES3 (carboxylesterase 3)
- NRIP3 (nuclear receptor interacting protein 3)

Gene set: CPC003 PC3 24H-BRD-K37865504-10.0
